CPC009 PC3 6H-BRD-K12393722-10.0
Homo sapiens, Enrichr library LINCS L1000 Chem Pert

Set type: genes differentially expressed after treatment with a drug or compound
Resource: https://clue.io/

Up-regulated or higher (27):
- ADH5 (alcohol dehydrogenase 5 (class III), chi polypeptide)
- AOX1 (aldehyde oxidase 1)
- AP3S2 (adaptor related protein complex 3 subunit sigma 2)
- APOE (apolipoprotein E)
- AQP1 (aquaporin 1 (Colton blood group))
- ATN1 (atrophin 1)
- ATXN10 (ataxin 10)
- AURKA (aurora kinase A)
- CAPRIN1 (cell cycle associated protein 1)
- CCR9 (C-C motif chemokine receptor 9)
- CD93 (CD93 molecule)
- CHRNG (cholinergic receptor nicotinic gamma subunit)
- CLDN7 (claudin 7)
- EMC7 (ER membrane protein complex subunit 7)
- EN1 (engrailed homeobox 1)
- FAIM (Fas apoptotic inhibitory molecule)
- FOXC2 (forkhead box C2)
- HOMER2 (homer scaffold protein 2)
- HSPH1 (heat shock protein family H (Hsp110) member 1)
- IGHM (immunoglobulin heavy constant mu)
- NOS3 (nitric oxide synthase 3)
- NOTCH1 (notch receptor 1)
- NPHS1 (NPHS1 adhesion molecule, nephrin)
- PHKB (phosphorylase kinase regulatory subunit beta)
- PTK2B (protein tyrosine kinase 2 beta)
- SYNRG (synergin gamma)
- ZNF586 (zinc finger protein 586)
